Organism: Homo sapiens
Source: Enrichr library LINCS L1000 Chem Pert
Set type: genes differentially expressed after treatment with a drug or compound
Resource: https://clue.io/

Up-regulated or higher (25):
RFC5 SNX6 IGF2R NVL ADH5 ATF1 EDNRB CLDN14 ACSBG1 IGFALS NOS3 CCL19 TMCC1 ZNF451 AKT1 NNT CHRNG SUB1 GNL3L CCND1 NOSIP GADD45B CRY2 DUSP22 CDKN2D

Down-regulated or lower (2):
MRPL19, MTNAP1

Gene list: CPC006 PC3 24H-calcitriol-1.0
